# BRD-K31706415_-666_HEPG2_6.0_h_10.0_um

Organism: Homo sapiens
Source: Harmonizome dataset LINCS L1000 CMAP Signatures of Differentially Expressed Genes for Small Molecules
Set type: small molecule perturbation
Association: gene-small molecule associations by differential expression of gene following small molecule perturbation
Measurement: gene expression by L1000 assay

Increased expression (86):
- C21orf91 (chromosome 21 open reading frame 91)
- MCL1 (MCL1 apoptosis regulator, BCL2 family member)
- VEGFA (vascular endothelial growth factor A)
- DNAJB9 (DnaJ heat shock protein family (Hsp40) member B9)
- CRABP1 (cellular retinoic acid binding protein 1)
- VNN1 (vanin 1)
- TNFAIP6 (TNF alpha induced protein 6)
- NR4A1 (nuclear receptor subfamily 4 group A member 1)
- EGR2 (early growth response 2)
- FOSL1 (FOS like 1, AP-1 transcription factor subunit)
- ZFP36 (ZFP36 zinc finger CCCH-type)
- IER3 (immediate early response 3)
- RND3 (Rho family GTPase 3)
- SERPINE1 (serpin family E member 1)
- RIPK2 (receptor interacting serine/threonine kinase 2)
- F2RL1 (F2R like trypsin receptor 1)
- TASOR2 (transcription activation suppressor family member 2)
- KLK6 (kallikrein related peptidase 6)
- DUSP5 (dual specificity phosphatase 5)
- GABPB1 (GA binding protein transcription factor subunit beta 1)
- PTX3 (pentraxin 3)
- PPP1R15A (protein phosphatase 1 regulatory subunit 15A)
- ADAM10 (ADAM metallopeptidase domain 10)
- IFRD1 (interferon related developmental regulator 1)
- GFPT1 (glutamine--fructose-6-phosphate transaminase 1)
- SMAD3 (SMAD family member 3)
- XBP1 (X-box binding protein 1)
- EGR3 (early growth response 3)
- CEBPG (CCAAT enhancer binding protein gamma)
- PHLDA1 (pleckstrin homology like domain family A member 1)
- ETS2 (ETS proto-oncogene 2, transcription factor)
- PCSK5 (proprotein convertase subtilisin/kexin type 5)
- EGR1 (early growth response 1)
- HERPUD1 (homocysteine inducible ER protein with ubiquitin like domain 1)
- NR4A3 (nuclear receptor subfamily 4 group A member 3)
- ATF4 (activating transcription factor 4)
- ARMCX1 (armadillo repeat containing X-linked 1)
- MBNL2 (muscleblind like splicing regulator 2)
- PDGFD (platelet derived growth factor D)
- CD55 (CD55 molecule (Cromer blood group))
- ARHGEF2 (Rho/Rac guanine nucleotide exchange factor 2)
- JMJD1C (jumonji domain containing 1C)
- NR4A2 (nuclear receptor subfamily 4 group A member 2)
- RCAN1 (regulator of calcineurin 1)
- H1-0 (H1.0 linker histone)
- RIOK3 (RIO kinase 3)
- SPAG9 (sperm associated antigen 9)
- CELF2 (CUGBP Elav-like family member 2)
- KLF9 (KLF transcription factor 9)
- MYC (MYC proto-oncogene, bHLH transcription factor)
- NFIL3 (nuclear factor, interleukin 3 regulated)
- RYBP (RING1 and YY1 binding protein)
- GRB10 (growth factor receptor bound protein 10)
- HES1 (hes family bHLH transcription factor 1)
- NCK1 (NCK adaptor protein 1)
- IER2 (immediate early response 2)
- THBS1 (thrombospondin 1)
- RDX (radixin)
- ATF3 (activating transcription factor 3)
- ZNF586 (zinc finger protein 586)
- ID2 (inhibitor of DNA binding 2)
- KLF2 (KLF transcription factor 2)
- FOSB (FosB proto-oncogene, AP-1 transcription factor subunit)
- CHIC2 (cysteine rich hydrophobic domain 2)
- JUNB (JunB proto-oncogene, AP-1 transcription factor subunit)
- CDKN1C (cyclin dependent kinase inhibitor 1C)
- KLK10 (kallikrein related peptidase 10)
- KLF6 (KLF transcription factor 6)
- KLF4 (KLF transcription factor 4)
- NFE2L2 (NFE2 like bZIP transcription factor 2)
- COL11A1 (collagen type XI alpha 1 chain)
- MAFF (MAF bZIP transcription factor F)
- ZFAND5 (zinc finger AN1-type containing 5)
- GADD45B (growth arrest and DNA damage inducible beta)
- DDIT4 (DNA damage inducible transcript 4)
- CITED2 (Cbp/p300 interacting transactivator with ED-rich tail 2)
- MT1E (metallothionein 1E)
- AXIN1 (axin 1)
- IVNS1ABP (influenza virus NS1A binding protein)
- NEAT1 (nuclear paraspeckle assembly transcript 1)
- HSPA13 (heat shock protein family A (Hsp70) member 13)
- HBEGF (heparin binding EGF like growth factor)
- PMAIP1 (phorbol-12-myristate-13-acetate-induced protein 1)
- USP6NL (USP6 N-terminal like)
- JUN (Jun proto-oncogene, AP-1 transcription factor subunit)
- DDIT3 (DNA damage inducible transcript 3)

Decreased expression (43):
TGFBI, GJA1, PON2, SLC1A1, HLA-DQA1, CLEC10A, MYCBP, BLCAP, ASPH, CD14, 1060P11.3, CHRDL1, FCER1A, LDOC1, TSEN2, TCL1A, CDC25B, ALOX5, PERP, CENPA, CANT1, UCP2, MS4A6A, BCHE, ANKRD36B,
IGHM, SLC5A6, KRT7, HLA-DQB1, MMP9, PAX5, IFI30, CHI3L1, GALNT11, LTB, LMO3, SELENOP, CTSC, ETV5, TRIM14, CFB, TOP2A, CFD
